# CRCGN015_MCF10A.TP53.M_24H:A08

Organism: Homo sapiens
Source: Harmonizome dataset Carcinogenome Chemical Perturbation Carcinogenicity Signatures
Set type: small molecule perturbation
Association: gene-small molecule perturbation associations by differential expression of gene following small molecule perturbation
Measurement: gene expression by L1000 assay

potassium 1h-indol-3-yl sulfate 34.76 um perturbation at 24 h in MCF10A.TP53.M (Carcinogenome)

Increased expression (56):
- ABCC5 (ATP binding cassette subfamily C member 5)
- CASP2 (caspase 2)
- STIMATE (STIM activating enhancer)
- AMDHD2 (amidohydrolase domain containing 2)
- MAP7 (microtubule associated protein 7)
- TIPARP (TCDD inducible poly(ADP-ribose) polymerase)
- MAST2 (microtubule associated serine/threonine kinase 2)
- MTA2 (metastasis associated 1 family member 2)
- SSR3 (signal sequence receptor subunit 3)
- SRC (SRC proto-oncogene, non-receptor tyrosine kinase)
- ACAA1 (acetyl-CoA acyltransferase 1)
- MLLT11 (MLLT11 transcription factor 7 cofactor)
- PTPRS (protein tyrosine phosphatase receptor type S)
- NUTF2 (nuclear transport factor 2)
- CNRIP1 (cannabinoid receptor interacting protein 1)
- OLFML2B (olfactomedin like 2B)
- RBBP5 (RB binding protein 5, histone lysine methyltransferase complex subunit)
- CYP2W1 (cytochrome P450 family 2 subfamily W member 1)
- EVA1B (eva-1 homolog B)
- TBC1D31 (TBC1 domain family member 31)
- SLC39A7 (solute carrier family 39 member 7)
- XPO4 (exportin 4)
- ODF2 (outer dense fiber of sperm tails 2)
- VSTM4 (V-set and transmembrane domain containing 4)
- GPT (glutamic--pyruvic transaminase)
- GADD45A (growth arrest and DNA damage inducible alpha)
- ALAS1 (5'-aminolevulinate synthase 1)
- TSKU (tsukushi, small leucine rich proteoglycan)
- PTDSS2 (phosphatidylserine synthase 2)
- F7 (coagulation factor VII)
- IER3 (immediate early response 3)
- PRH1 (proline rich protein HaeIII subfamily 1)
- RXYLT1 (ribitol xylosyltransferase 1)
- CEPT1 (choline/ethanolamine phosphotransferase 1)
- RBM28 (RNA binding motif protein 28)
- HMOX1 (heme oxygenase 1)
- COMP (cartilage oligomeric matrix protein)
- RWDD1 (RWD domain containing 1)
- PTCD1 (pentatricopeptide repeat domain 1)
- NTM (neurotrimin)
- GMPPB (GDP-mannose pyrophosphorylase B)
- DDX10 (DEAD-box helicase 10)
- TBL3 (transducin beta like 3)
- STT3A (STT3 oligosaccharyltransferase complex catalytic subunit A)
- TLE2 (TLE family member 2, transcriptional corepressor)
- FOXC1 (forkhead box C1)
- TBXT (T-box transcription factor T)
- SLC6A11 (solute carrier family 6 member 11)
- NPIPA6 (nuclear pore complex interacting protein family, member A6)
- DHRS4 (dehydrogenase/reductase 4)
- OSGIN1 (oxidative stress induced growth inhibitor 1)
- COPG1 (coat protein complex I subunit gamma 1)
- SBNO1 (strawberry notch homolog 1)
- IL1B (interleukin 1 beta)
- DPH2 (diphthamide biosynthesis 2)
- CTNNB1 (catenin beta 1)

Decreased expression (33):
- FOS (Fos proto-oncogene, AP-1 transcription factor subunit)
- RGS2 (regulator of G protein signaling 2)
- SLC35E2B (solute carrier family 35 member E2B)
- FAIM (Fas apoptotic inhibitory molecule)
- ATP11B (ATPase phospholipid transporting 11B (putative))
- KIF11 (kinesin family member 11)
- BASP1 (brain abundant membrane attached signal protein 1)
- ID1 (inhibitor of DNA binding 1)
- AGA (aspartylglucosaminidase)
- BNIP3L (BCL2 interacting protein 3 like)
- RAD51C (RAD51 paralog C)
- CD1D (CD1d molecule)
- OLFML2A (olfactomedin like 2A)
- RBMS3 (RNA binding motif single stranded interacting protein 3)
- THAP1 (THAP domain containing 1)
- CAV1 (caveolin 1)
- RGS4 (regulator of G protein signaling 4)
- RNF170 (ring finger protein 170)
- CENPC (centromere protein C)
- GNG4 (G protein subunit gamma 4)
- ADSS2 (adenylosuccinate synthase 2)
- DYRK4 (dual specificity tyrosine phosphorylation regulated kinase 4)
- ALCAM (activated leukocyte cell adhesion molecule)
- FBXO21 (F-box protein 21)
- CNPY3 (canopy FGF signaling regulator 3)
- ARHGEF28 (Rho guanine nucleotide exchange factor 28)
- DHX40 (DEAH-box helicase 40)
- LRRC40 (leucine rich repeat containing 40)
- ID3 (inhibitor of DNA binding 3)
- NUDT19 (nudix hydrolase 19)
- TK1 (thymidine kinase 1)
- LY9 (lymphocyte antigen 9)
- NDC80 (NDC80 kinetochore complex component)
